Gene set: SH-4-54
Species: Homo sapiens
Database: Harmonizome dataset DeepCoverMOA Drug Mechanisms of Action
Link: https://pubchem.ncbi.nlm.nih.gov/compound/72188643
Set type: drug perturbation
Association: gene-small molecule associations by differential expression of gene following small molecule perturbation
Measurement: protein expression by mass spectrometry

High expression (99):
- CYBA (cytochrome b-245 alpha chain)
- XIRP2 (xin actin binding repeat containing 2)
- EVA1C (eva-1 homolog C)
- ERCC6L2 (ERCC excision repair 6 like 2)
- HMGXB4 (HMG-box containing 4)
- TINAGL1 (tubulointerstitial nephritis antigen like 1)
- BOLA1 (bolA family member 1)
- ZNF689 (zinc finger protein 689)
- ABTB2 (ankyrin repeat and BTB domain containing 2)
- LIME1 (Lck interacting transmembrane adaptor 1)
- BAG4 (BAG cochaperone 4)
- B2M (beta-2-microglobulin)
- NFYB (nuclear transcription factor Y subunit beta)
- MT2A (metallothionein 2A)
- PPP1R2 (protein phosphatase 1 regulatory inhibitor subunit 2)
- MYH3 (myosin heavy chain 3)
- MCM9 (minichromosome maintenance 9 homologous recombination repair factor)
- IL17RB (interleukin 17 receptor B)
- CALU (calumenin)
- DPY30 (dpy-30 histone methyltransferase complex regulatory subunit)
- MYOM3 (myomesin 3)
- H3C1 (H3 clustered histone 1)
- C9orf72 (C9orf72-SMCR8 complex subunit)
- GET1 (guided entry of tail-anchored proteins factor 1)
- TXNL4B (thioredoxin like 4B)
- ZNF451 (zinc finger protein 451)
- CENATAC (centrosomal AT-AC splicing factor)
- RHBDF1 (rhomboid 5 homolog 1)
- ZNF268 (zinc finger protein 268)
- PPT1 (palmitoyl-protein thioesterase 1)
- LYST (lysosomal trafficking regulator)
- ABCA7 (ATP binding cassette subfamily A member 7)
- ZNF410 (zinc finger protein 410)
- TPM2 (tropomyosin 2)
- IFFO2 (intermediate filament family orphan 2)
- ABLIM2 (actin binding LIM protein family member 2)
- TPM4 (tropomyosin 4)
- ZNF175 (zinc finger protein 175)
- RAC3 (Rac family small GTPase 3)
- ZNF124 (zinc finger protein 124)
- HMOX1 (heme oxygenase 1)
- OSER1 (oxidative stress responsive serine rich 1)
- INVS (inversin)
- BNIP2 (BCL2 interacting protein 2)
- HECW2 (HECT, C2 and WW domain containing E3 ubiquitin protein ligase 2)
- PPFIBP1 (PPFIB scaffold protein 1)
- SNRPF (small nuclear ribonucleoprotein polypeptide F)
- E2F2 (E2F transcription factor 2)
- COA4 (cytochrome c oxidase assembly factor 4 homolog)
- C1D (C1D nuclear receptor corepressor)
- AURKAIP1 (aurora kinase A interacting protein 1)
- TPM3 (tropomyosin 3)
- USPL1 (ubiquitin specific peptidase like 1)
- AP1S2 (adaptor related protein complex 1 subunit sigma 2)
- HNRNPU (heterogeneous nuclear ribonucleoprotein U)
- PLD6 (phospholipase D family member 6)
- B4GAT1 (beta-1,4-glucuronyltransferase 1)
- EEF1A1 (eukaryotic translation elongation factor 1 alpha 1)
- F2RL1 (F2R like trypsin receptor 1)
- TRMT44 (tRNA methyltransferase 44 homolog)
- FAM117A (family with sequence similarity 117 member A)
- CHCHD2P9 (coiled-coil-helix-coiled-coil-helix domain containing 2 pseudogene 9)
- MGA (MAX dimerization protein MGA)
- SAC3D1 (SAC3 domain containing 1)
- LRRC7 (leucine rich repeat containing 7)
- ZCCHC10 (zinc finger CCHC-type containing 10)
- ATMIN (ATM interactor)
- SMIM26 (small integral membrane protein 26)
- ARID3A (AT-rich interaction domain 3A)
- CDK2AP1 (cyclin dependent kinase 2 associated protein 1)
- NFKBIB (NFKB inhibitor beta)
- RIMOC1 (RAB7A interacting MON1-CCZ1 complex subunit 1)
- AEN (apoptosis enhancing nuclease)
- HEMK2 (HemK methyltransferase 2, ETF1 glutamine and histone H4 lysine)
- BMP8A (bone morphogenetic protein 8a)
- COPZ1 (coat protein complex I subunit zeta 1)
- RPGR (retinitis pigmentosa GTPase regulator)
- ABCA13 (ATP binding cassette subfamily A member 13)
- C12orf60 (chromosome 12 open reading frame 60)
- NGFR (nerve growth factor receptor)
- USP30 (ubiquitin specific peptidase 30)
- EEF1B2 (eukaryotic translation elongation factor 1 beta 2)
- JAK3 (Janus kinase 3)
- TFAP4 (transcription factor AP-4)
- CAB39L (calcium binding protein 39 like)
- ZNF692 (zinc finger protein 692)
- ZFP36L1 (ZFP36 like 1 zinc finger CCCH-type)
- RPL36AL (ribosomal protein L36a like)
- ZNF581 (zinc finger protein 581)
- CCAR2 (cell cycle and apoptosis regulator 2)
- PROSER3 (proline and serine rich 3)
- NEDD8 (NEDD8 ubiquitin like modifier)
- FAAP24 (FA core complex associated protein 24)
- ABHD17B (abhydrolase domain containing 17B, depalmitoylase)
- PTMA (prothymosin alpha)
- FAM219A (family with sequence similarity 219 member A)
- COQ10B (coenzyme Q10B)
- IKZF5 (IKAROS family zinc finger 5)
- DUSP14 (dual specificity phosphatase 14)

Low expression (100):
- AZGP1 (alpha-2-glycoprotein 1, zinc-binding)
- CNTRL (centriolin)
- RNF111 (ring finger protein 111)
- GJC1 (gap junction protein gamma 1)
- MYL11 (myosin light chain 11)
- BHMT (betaine--homocysteine S-methyltransferase)
- SLC6A17 (solute carrier family 6 member 17)
- TIAM2 (TIAM Rac1 associated GEF 2)
- MYL3 (myosin light chain 3)
- FGB (fibrinogen beta chain)
- ALDH1L1 (aldehyde dehydrogenase 1 family member L1)
- ALDH1L2 (aldehyde dehydrogenase 1 family member L2)
- TSPAN3 (tetraspanin 3)
- ECM1 (extracellular matrix protein 1)
- NCKAP1L (NCK associated protein 1 like)
- ALDOB (aldolase, fructose-bisphosphate B)
- DMGDH (dimethylglycine dehydrogenase)
- EPN3 (epsin 3)
- PIP (prolactin induced protein)
- MIEF2 (mitochondrial elongation factor 2)
- P2RX4 (purinergic receptor P2X 4)
- IL6ST (interleukin 6 cytokine family signal transducer)
- FGA (fibrinogen alpha chain)
- F13A1 (coagulation factor XIII A chain)
- DNAAF3 (dynein axonemal assembly factor 3)
- ASB13 (ankyrin repeat and SOCS box containing 13)
- CD63 (CD63 molecule)
- DENND4A (DENN domain containing 4A)
- FN1 (fibronectin 1)
- HEXD (hexosaminidase D)
- ZDHHC8 (zDHHC palmitoyltransferase 8)
- CHST7 (carbohydrate sulfotransferase 7)
- SUMO2 (small ubiquitin like modifier 2)
- EEF1AKMT2 (EEF1A lysine methyltransferase 2)
- DAPK2 (death associated protein kinase 2)
- PARD6A (par-6 family cell polarity regulator alpha)
- BLZF1 (basic leucine zipper nuclear factor 1)
- PRXL2A (peroxiredoxin like 2A)
- WNT10B (Wnt family member 10B)
- IFITM3 (interferon induced transmembrane protein 3)
- ZSCAN29 (zinc finger and SCAN domain containing 29)
- GLCCI1 (glucocorticoid induced 1)
- FGG (fibrinogen gamma chain)
- DBNL (drebrin like)
- SHFL (shiftless antiviral inhibitor of ribosomal frameshifting)
- GFOD1 (Gfo/Idh/MocA-like oxidoreductase domain containing 1)
- TACSTD2 (tumor associated calcium signal transducer 2)
- RAB19 (RAB19, member RAS oncogene family)
- COL2A1 (collagen type II alpha 1 chain)
- TMEM135 (transmembrane protein 135)
- RELL1 (RELT like 1)
- ATP9B (ATPase phospholipid transporting 9B)
- RNFT2 (ring finger protein, transmembrane 2)
- HAL (histidine ammonia-lyase)
- TMEM59 (transmembrane protein 59)
- CBX7 (chromobox 7)
- KDM4C (lysine demethylase 4C)
- TNK2 (tyrosine kinase non receptor 2)
- CPE (carboxypeptidase E)
- TNS2 (tensin 2)
- CMTM4 (CKLF like MARVEL transmembrane domain containing 4)
- SAMTOR (S-adenosylmethionine sensor upstream of mTORC1)
- TANGO2 (transport and golgi organization 2 homolog)
- FAM171A1 (family with sequence similarity 171 member A1)
- PDGFRL (platelet derived growth factor receptor like)
- DPYSL2 (dihydropyrimidinase like 2)
- NDST2 (N-deacetylase and N-sulfotransferase 2)
- S100A14 (S100 calcium binding protein A14)
- TMPO (thymopoietin)
- COL7A1 (collagen type VII alpha 1 chain)
- EPM2AIP1 (EPM2A interacting protein 1)
- PBLD (phenazine biosynthesis like protein domain containing)
- ZBTB7A (zinc finger and BTB domain containing 7A)
- FOXRED2 (FAD dependent oxidoreductase domain containing 2)
- DNAJB5 (DnaJ heat shock protein family (Hsp40) member B5)
- FZD1 (frizzled class receptor 1)
- SLC30A3 (solute carrier family 30 member 3)
- DPYD (dihydropyrimidine dehydrogenase)
- LAPTM4A (lysosomal protein transmembrane 4 alpha)
- MSANTD2 (Myb/SANT DNA binding domain containing 2)
- HBA1 (hemoglobin subunit alpha 1)
- EVL (Enah/Vasp-like)
- CBARP (CACN subunit beta associated regulatory protein)
- CROCC2 (ciliary rootlet coiled-coil, rootletin family member 2)
- TRANK1 (tetratricopeptide repeat and ankyrin repeat containing 1)
- KDELR2 (KDEL endoplasmic reticulum protein retention receptor 2)
- ZSWIM7 (zinc finger SWIM-type containing 7)
- ZBTB38 (zinc finger and BTB domain containing 38)
- SELENBP1 (selenium binding protein 1)
- PEMT (phosphatidylethanolamine N-methyltransferase)
- DIPK1A (divergent protein kinase domain 1A)
- DXO (decapping exoribonuclease)
- KDM6B (lysine demethylase 6B)
- CDC42SE2 (CDC42 small effector 2)
- CST6 (cystatin E/M)
- BBS7 (Bardet-Biedl syndrome 7)
- CLDN3 (claudin 3)
- MEGF8 (multiple EGF like domains 8)
- RGN (regucalcin)
- BBS10 (Bardet-Biedl syndrome 10)
